Gene list: GSE182680,GSE182683 7 V 4 DEXAMETHASONE HUMAN
Species: Homo sapiens
Database: Enrichr library RummaGEO DrugPerturbations 2025
Study: GSE182680, GSE182683
Set type: genes differentially expressed after treatment with a drug or compound
Resource: https://rummageo.com/

Up-regulated or higher (264):
LRRC37A2, PADI4, NOPCHAP1, PYHIN1, BPTF, DOCK7, ICOS, AFF3, APOBEC3G, USP35, KANK1, ADAM19, RASGRP1, PHYKPL, ICOSLG, DPYD, AMPH, PECAM1, DPP4, PTGIS, GSC, RAB11FIP1, NPIPB5, EFCAB12, PMFBP1,
CEP112, POTEC, ARSG, DDB2, FZD6, HEMK1, NCAPG, DUXA, OAS1, VSIG4, SP8, TMEM132D, ENTPD4, MAST4, ZNF814, JDP2, TFPI, ERC2, OGDHL, SOCS6, MDM4, TAGAP, ZNF605, ATXN1, TESPA1,
H3C7, ADGRA3, RNF130, OR2M3, MIPOL1, H2AC20, KMT2C, ZNF141, FCMR, SGCE, FREM1, SBF2, BTK, PAG1, VAMP5, CACNA1A, NLRP14, MLYCD, ZNF154, FUOM, LRRN1, BIN2, RETREG1, KLHL6, ZBTB8B,
CREB3L2, ABCD2, SYT5, NCF1, H1-3, TTC39B, COL8A2, DENND10, RGPD1, RNF213, SLC35E3, ERN1, OR14J1, NKAIN3, TENM1, ATF7IP2, ZNF704, DMD, PODN, CYP4V2, PRKCB, H1-6, NOTCH2NLC, ZNF557, CYP46A1,
CPNE6, PLGLB1, MCHR1, SLC2A13, LAMB1, CD84, GIMAP1, NPIPB13, STAT5A, BAZ2B, HECTD4, SULT1B1, CTSH, ANGPT1, HACD1, PSG1, SGK1, ABCA6, TUSC3, NEDD4, SORL1, TSPYL5, KIAA1328, PCDH10, MORC4,
VEGFC, RASA3, OSBPL5, RC3H1, H2AC6, ARHGEF3, ACOT11, SOAT2, ARRB1, MBD5, ZNF91, TRIM5, ZNF471, KATNAL2, GLIPR1, SCML1, PDK2, SERINC5, ITGA1, ZMAT3, BCL2, ARNT2, RASSF2, NEDD9, POU6F1,
AFF2, HLA-DQA1, ZNF66, SNX19, H1-2, TMEM116, PIK3C2B, DHDDS, FASN, MYBL1, DUSP6, TMEM26, SLC35F5, NFATC2, TRPC3, APOBEC3D, GASK1A, MYO1B, RDH10, BLTP1, NCKAP1L, GNG2, NMNAT3, SYT1, VSIR,
FAXDC2, C5, FREM3, ANGPTL1, LONRF2, ZNF70, PABIR3, FNDC9, ST3GAL1, IL16, OR5AS1, CLIP1, VEGFD, KCNK1, SPIDR, ATP10A, RSAD2, P2RX4, SKAP1, ZNF737, PDLIM5, TNNT3, INTU, CPT1A, SYNE1,
ST6GAL1, PITPNC1, GIMAP4, AFG2A, PSMA8, EML6, H2BC11, FLRT2, C15orf40, H2BC5, SEC31B, ETS2, STARD9, RORA, ACACB, ARHGEF12, MRC2, SMAD6, MED12L, LCP2, OR52H1, ACOT9, TSKS, IFTAP, FRK,
OR4D9, QRICH2, LRRC37A3, MAN1A1, LOC102724560, CFLAR, SPECC1, ZNF587, CD48, TMEM107, RGS9BP, LONP1, SYNE3, MPV17L, HIVEP2, STAT2, FAM228B, TRAF5, ZNF506, SYCP2, APOBEC3C, PON1, ZNF726, COTL1, SCN8A,
ARID5B, GIMAP6, ITPR1, KLKB1, LIF, ARHGAP9, SLFN12L, LMO2, ARL17B, UTRN, TNFSF10, CD99, AZIN2, FSBP

Down-regulated or lower (1477):
NETO2, SSBP2, PSMA1, ACAA2, NUP160, COX7B, IDH3A, CZIB, RBBP4, DNAJA1, ATRN, POLR1H, LSM5, UBE2A, CD164, AUTS2, TSG101, CPOX, SUCLA2, ECHDC1, TBL2, PPP1R11, CHD7, TSPAN17, AREL1,
ATP5PD, TMEM170A, PHTF2, CEP350, M6PR, ARPC5L, NCAPG, CKAP5, UBE2I, WDR36, LEPROT, HS2ST1, CSE1L, ZC3H11A, SMC3, RPA3, SLC71A2, ZNF608, MTHFD1, ATRAID, DCTN4, LARP7, TARBP1, CLASP2, MZT1,
IFT52, CENPA, HNRNPDL, RARS1, CYRIB, RRM1, MIA3, HNRNPD, VPS4B, VTA1, WEE1, PDAP1, RPL9, SRSF3, BTBD3, TEAD1, CALCOCO2, SOAT2, LSM3, INTS7, PRPF19, SRP68, ANAPC7, TMSB4X, DYNLL1,
EMD, SEC23B, TUBGCP3, ATP1B3, FYB1, RPL38, RABL3, CNOT1, YTHDF2, FYTTD1, RBX1, TTC4, MAP7D3, CCR1, BCKDHB, DDX3X, SLF2, RALGAPB, AIF1, VAPA, PLRG1, SEC22B, KHDRBS1, DHX33, C6orf120,
PANK1, FARSB, YWHAG, CENPH, PER3, MIB1, BCCIP, ATP6V1A, BUD23, SRP14, HINT1, TCP1, RRAD, ATL2, SUPT16H, HSPA4, ECHS1, UAP1, AHSA1, BAZ1B, WAPL, TIMM17A, PRDX3, BZW2, CLTC,
TSTD2, WIPF2, GTPBP4, PIGY, CDC123, TMCO4, TPX2, RSL24D1, G3BP1, ALDH3A2, XRCC6, HSPA5, SPATA13, RUMY1, BANF1, DHX9, ABCD3, RTN4, RANBP9, COMMD10, CTPS1, NUP50, YKT6, PGK1, CIAO2A,
TAX1BP1, SELL, IPO7, MRPL3, NCKAP1, TMSB10, FKBP1A, MYH10, NMT1, SRPK1, TMEM183A, NUP58, SPAST, APLP2, PARK7, XPO1, SNUPN, RPL32, ICE2, SYNCRIP, UQCR11, PANX2, TMEM167A, RIOK1, USP39,
UTP14A, BUB1, RAG1, RBM48, C6orf62, UBE2E1, MIURF, EFNB2, CCNK, ATIC, BID, ATP5F1C, AK2, PUS7, CNBP, MAT2B, RRS1, MRPS9, RPS4X, NUP37, RBM34, TASP1, ERRFI1, WDR3, VPS35,
PLCH1, SRRD, PRDX4, HAUS2, OSBPL9, CENPVL2, PDIK1L, PIGU, TMEM97, MRRF, MORF4L1, GTSE1, FKBP5, PAICS, CHD1L, MTPN, RIMKLA, DNAJC2, HNRNPC, CRYBG1, HNRNPU, RNASEH1, GPBP1, ZWINT, AKIRIN1,
NOL11, URB2, HNRNPL, HIF1A, MED14, SLC12A2, FAM107B, BTBD1, PPP2CB, ABHD17B, COPS6, PDHB, PRC1, ALDH9A1, KIF4A, NOP10, GLCE, COIL, RPS4Y1, ATXN1L, REPS1, UBL3, SF3B1, MRPL30, HSPD1,
BCHE, INTS10, DDX56, KIF20A, YWHAE, FBXO33, HHEX, CEP170, BAG1, GMNN, ARIH1, CACHD1, METTL17, NUCKS1, BFAR, DCAF1, SMYD3, ITGB1BP1, IQCB1, DSCC1, TMEM165, RPL34, LDHD, UBE2L3, ECI2,
MAPK14, DYM, MELK, HSD17B12, FAR1, METTL3, CCNB1IP1, ITPRID2, NIFK, RCOR1, ARHGEF7, GOT2, CCNC, SERBP1, PSMA4, DTD1, HENMT1, ZNF22, CDV3, KIF2C, SLC25A5, WDR77, ABCA5, FASTKD2, GLYAT,
CCT2, TCEAL9, RNASE1, AFTPH, IARS1, CDC27, ADSL, PSMB2, PPP4R1, XRCC5, HOMER1, RMND5A, EIF2AK4, ZNF207, NGRN, NDUFS5, SNRNP48, CPSF3, CORO1C, SRPK2, UMPS, UBA3, OAZ2, PPA1, CRY1,
STS, NACA, PYM1, POFUT1, DAAM1, CIAPIN1, GLRX5, POGK, CEBPG, CSNK2A2, UBE2D1, CCNE1, DEPDC1, ZFAND5, MBTD1, LTAP1, GFPT1, EIF4G2, EIF1AY, XPO5, EIF2S2, UBE2K, RNGTT, ELOVL1, STRN,
ZNF714, YEATS4, UBR2, JADE1, LANCL1, SIRT1, ATP6V1D, UTP11, GPN1, MCCC2, PRKDC, TMBIM6, PDRG1, NUDT11, NPR2, METTL1, PLEKHG1, DDX27, PUM2, NRIP1, CHAMP1, PIN4, DNAJC9, CNOT11, ACSL3,
KCTD20, RPL21, C8orf88, NUP133, RBBP7, CUL4A, E2F3, PRR11, PFN2, PSMA2, GOLIM4, SRSF7, CAND1, DAG1, PPT2, RWDD4, RPRD1B, COX5A, CCZ1B, PTPRC, EIF3L, SARNP, RBBP8, VDAC2, LTN1,
EXOSC2, PAFAH1B1, SET, MCL1, DNAJB11, NAPG, CHURC1, CENPVL1, SDHD, SMAD3, FBXO22, MRFAP1, CMPK1, U2AF1, SLC25A15, GINS1, METAP2, GDE1, POLR2B, PRMT5, SHMT1, ZNF24, NBDY, MIPEP, CSNK1A1,
RAD51AP1, ZMPSTE24, ATP5F1A, KPNB1, FANCI, NOLC1, NELFCD, RYK, MFAP1, DYNC1LI2, LSG1, RRM2, NIPSNAP2, UQCRC2, SLC25A3, MRPL20, RCAN2, PDE3B, PSME3, HACD2, PARP1, MIMS1, GALNT2, PPP1CC, ADH5,
CPSF2, UNC13B, EIF3A, SDHC, ZFP1, NUDT21, MED6, SEPTIN11, RPS7, SINHCAF, C5orf15, RPL17-C18orf32, IFI16, SNX5, AAGAB, SCAMP1, IMMT, PPP3CB, MRPL11, NUP188, RORB, PMAIP1, ATP5PO, NDC1, MTA3,
CCDC6, DDX24, SMG8, SNRPD2, SHQ1, NUDT5, GGA2, PYURF, AK1, SCCPDH, TXLNG, MRPL21, ZNF281, ZSWIM6, HMGXB4, UQCRQ, PPP1R7, AHCYL1, RRP15, PTTG1, SUCLG2, TOP2B, MAGOHB, POMP, CDK1,
COQ6, PKN2, HSF2, NDUFAB1, NDC80, MRPS35, AMOTL1, GRSF1, CCNB1, C1GALT1, RABGEF1, SEC23A, PSMD11, RPL5, CDK6, UBP1, UQCRH, ATP5PB, SNX18, C12orf75, ZFR, TMA7, SELENOI, KYAT3, PAK1IP1,
OSBPL3, CENPVL3, TMEM38B, EYA3, RFC3, SLC20A1, EXOSC7, RNF7, RNF114, UBE2G1, DDX18, NAP1L4, MORF4L2, AFG2B, MDH1, WDR43, SNX1, SH2D2A, CYP1B1, SLC39A6, MCMBP, BRIX1, TMED8, PI4KB, LSM14B,
SOAT1, ANP32A, BUB3, IL7R, NDUFS3, EIF3M, CREM, ATMIN, RBMX, WT1, SLC35F2, PRKD3, PSMA6, NPM1, ANXA7, PAIP1, COX6C, SPTY2D1, SNRNP40, ARPC2, ZBTB21, B2M, NCAPG2, ACTL6A, CCDC43,
CEP20, PPP3R1, GLO1, EMC8, SNRPC, EIF2S1, LAMTOR5, MAD2L1, TRMT61B, HDAC3, FBXO34, UBL4A, UBE2E3, PEX11B, POLR2H, TMEM131L, GEMIN5, WARS1, POLR1B, SNU13, SDHB, OSBPL11, RAP1GDS1, EIF4H, SPCS1,
PRNP, SF3A3, SEC14L3, ZNF770, TXNRD1, PSMB1, RPS15A, SH2D1A, NF1, COMMD8, SLC44A1, BRK1, SUMF2, TOX4, PNN, NKRF, ATG3, HECTD1, UBL5, G3BP2, FDX1, AP1G1, DKC1, DEPDC1B, PTP4A2,
RBM3, NRN1, PITPNB, ACSL4, IL26, RPS23, PTTG1IP, RPS12, AP2B1, DHFR, MRPL16, LAPTM4A, UTP4, GOLPH3, ESD, SV2A, DHX8, ZFP91, OSER1, CANX, CUL3, TMED7, CDC25A, TRIP13, SLC30A5,
CCT4, CDC7, TMEM106C, HMG20A, ZDHHC20, RNF103-CHMP3, SNX3, EEF1B2, XPO4, SPOP, MAP1LC3B, PPP2CA, SMARCA2, WDR75, EBNA1BP2, ARMC8, SLC71A1, IPO5, TDG, RPP30, TMEM70, PARP4, VDAC3, PSME1, LSM12,
CEBPZ, TPD52L2, OAT, DESI2, NEO1, SLFN11, RAI1, TDP1, USP32, CDC23, RSL1D1, ATP6V1E1, RAB14, NDUFB5, CTNNA1, SERP1, CIRBP, CTCF, MATR3, RPIA, RBM39, RPL15, YWHAZ, ZNG1E, RIMOC1,
PSMC5, NOP56, PLIN4, AKR1B1, SNAP23, HSP90B1, RPL35A, TRAM2, TAF5L, SEH1L, KLHDC2, MLLT11, ATAD1, CD3D, STAU1, MRPL47, SLC9A7, TFB2M, RTRAF, WBP11, PSMD13, RPS6, TCFL5, SLC39A7, AFG3L2,
TCEAL4, KCTD9, PRELID3B, SRR, STK26, POLR3A, TIMM23, NSUN2, SLC25A17, ZNF706, FAF2, YWHAH, PSME4, SHCBP1, EXOC6, SLC35B1, TPGS2, RRAGA, MCFD2, RPF1, ILF2, SLC30A6, CDCA2, SMAD4, TMEM43,
ATP5PF, IST1, CLIC1, KIF15, NPTN, HSBP1, GHITM, HMGN4, HSPH1, MED12, APEX1, SPAG5, ANXA1, PSMD2, KNSTRN, LDLR, ATP6V0B, RHOA, RPL7L1, LDHB, PDCD2, DTL, GMCL1, MRPL51, COPS8,
CLNS1A, HMGB2, ATP5MG, EIF1, SKA1, CEP76, MRTO4, DLGAP3, VKORC1L1, SRSF11, POLR3E, NUP93, HNRNPH3, DNAJC8, MBTPS2, THUMPD2, MRPL32, TRAPPC10, RPL11, UFL1, ATP13A3, TCF12, HDAC1, CHTOP, GNL1,
CHKA, ATP5IF1, PPP6C, IARS2, SEPHS2, DARS1, TASOR2, EIF5, SS18L1, COG2, FASTKD5, SELENOK, SBDS, ARTN, RNASE7, FAM3C, ANAPC1, SNRNP27, RMC1, RTF1, MXI1, RRP1B, SLC16A1, YWHAQ, CCP110,
ERAP2, EI24, JPT2, EIF3J, GDI2, DNAAF3, ALDH18A1, MTRR, CDCA4, MMADHC, FAM162A, HMGN2, LRIF1, TMEM14A, MRPL15, ENSA, PWP1, FANCF, SEC14L2, GTF3C6, DONSON, STAMBP, NREP, SUPT6H, METTL5,
MAPRE2, SLC6A6, BORA, KARS1, CCT7, CCNI, SKIC3, CD1B, GMPS, NDUFB4, THRAP3, EWSR1, RCHY1, ARHGAP11A, ZMYND11, PTCD3, SGPP1, ERLIN1, RPS13, STAG2, LEO1, DNTT, FAM168B, GSPT1, ATXN10,
CALU, IPO9, DUT, RTCB, MYB, GRID1, CTDSPL2, ARHGAP19, ELP6, PRMT3, WDR82, PSMA5, GARS1, TMOD3, USP49, RPL37, ETF1, XRN2, STMP1, SAAL1, ELAVL1, RPL6, PCMT1, MRPS7, PLGRKT,
UQCRFS1, DCAF6, IGF2BP3, VAMP3, MYL12A, VBP1, NARS1, TIMCC, NADK2, RPL4, FXYD2, RPL14, GLYR1, NRDC, PMEPA1, RPS8, NOB1, IP6K2, SRP72, PPIL1, RPRD1A, LZTFL1, GOLM2, ENOPH1, HNRNPF,
KATNA1, AASDHPPT, HNRNPK, PDIA6, UBA52, PHTF1, COPZ1, HMGCR, ERH, MIS18A, NSF, CDKN2AIP, HIGD1A, BTF3L4, PHF5A, LAPTM4B, MFN2, FBL, EID1, NASP, KCMF1, MRPS23, CHD1, C11orf58, TFDP2,
PABPC1, LIN9, DDX46, TSPAN3, YY1, OLA1, PCDHB11, CENPF, TMED10, NDRG3, CCAR1, PTPRA, MTHFD2, OXSR1, CRK, GMFB, LBR, PGRMC1, KIF16B, FTSJ1, GLRB, PLAA, LYPLA1, FASTKD3, EIF2A,
NUP88, PDIA3, CCNA2, GBE1, TMEM167B, CACUL1, GART, HSDL1, ZNF23, DCTN3, BMS1, PCNA, WASF3, RMI2, JAM3, ALKBH8, SEM1, ARPC3, TFAM, SERINC3, STMN1, TMEM106B, USP14, CRIM1, GID8,
CLPX, PUDP, LARS1, MICAL2, EMC4, WDHD1, EIF4E, UBQLN1, CCT8, NUF2, NDUFV2, KIF5C, TMEM245, SLBP, NLRP2B, HPRT1, HDDC2, CRLF3, RANBP1, POLR2C, DBT, MTPAP, RPL23, JADE3, CCNB2,
SERF2, COX7C, TXNRD3, COA7, HP1BP3, TMEM50A, CLIC4, PPT1, TMCO1, HOMER2, CBX1, KDM1A, WTAP, NRAS, TMX1, PPIA, FKBP3, ATP6V1B2, SPIN4, SUPV3L1, AMMECR1, HNRNPA3, UCK2, RBBP5, MRPL50,
EZR, DPY19L2, NCS1, CTR9, THYN1, ERAP1, PRDX1, CHMP5, RPF2, RPS3A, PSMD1, COPB1, SEPSECS, ANKRD13C, FOXN3, PRPS2, KIF5B, RBBP6, MOB1A, THEMIS, THUMPD3, SPNS1, PBRM1, ZCCHC2, SMC1A,
GLCCI1, DBF4, KDM5B, DCPH1, PPP2R1B, DIS3L, TSPAN2, OXCT1, LYST, CD44, CENPN, NUS1, DGUOK, HMGB3, GATD3, SMIM13, SLC4A1AP, FAM199X, SAMM50, CKS2, HNRNPA1, RNMT, ANP32B, TMX4, TWNK,
TCERG1, ZNF697, ALG8, NIPSNAP3A, PDCD6IP, BLCAP, ISM1, TPM3, DNAJC7, GPR160, PNO1, PRKAR1A, FBXO30, LRR1, SELENOF, TRIM44, UBE2D2, SEPHS1, SAP18, METTL9, MAP2K1, H3-3B, RAB33B, TMEM230, TSR1,
MSH2, SRSF6, PCBP2, CDC73, MED20, PDHA1, PRPF3, LRRC42, SF3B3, VTI1B, TTF2, PSMC2, EPRS1, GNL3, MRPL19, NAA20, RAN, BTN3A3, PBX2, ETV5, DDX50, U2SURP, NME1, ABCE1, POLE3,
SKP1, PLAG1, SELENOT, ATP2A2, DPEP2, RPL39, RPL36A, EIF4A3, PRPF38B, YARS1, HACD3, NIP7, NFATC4, TOP1, EIF2B4, TXNDC12, MTMR4, SPDL1, PSMB8, DNAJC5, SLC35B4, MPZL1, RPS24, DDX39B, IVD,
ZC3H13, ARPP19, CPSF6, RPL7, UNG, NT5C2, MKRN1, USP34, OCIAD1, CDC6, ABI1, USP7, SRSF1, VIRMA, RBM23, ISG20L2, RPL31, LRPPRC, SHOC2, PPP4R3B, ATP5MF, PCID2, TRAPPC3, EML4, TMEM181,
APIP, CHCHD3, HSPA9, DCAF12, LUC7L3, METTL16, PSMD10, IREB2, ARL6IP1, DBR1, MIX23, SH3YL1, UBE2Q2, FECH, TAF15, KPNA2, APBB1IP, GATB, ANKIB1, BEX4, BUB1B, RPS20, ZNF239, IFRD1, B4GALT5,
PIGF, SRSF8, COASY, MEX3C, KLHDC10, NUFIP1, MAPK1, COX11, ATP5MC3, WBP4, SECISBP2, INTS14, USP24, STARD7, ANKRD27, HINT3, TOMM20, SON, OGA, PRDX5, PSMB7, CNOT9, STXBP3, GCAT, MAP3K7,
CUL1, SCRN1, DAZAP2, MRPS5, POLR1A, TNPO3, SUPT4H1, RACGAP1, NCSTN, PTGES3, NAA50, E2F6, RPS27A, TSLIG3A, FNDC3A, PDCD2L, SNRPD3, GTF3A, SEPTIN2, EIF4EBP2, CCT6A, ADNP2, MSI2, H2AZ1, GLRX3,
RPL22, ATP6AP2, GTF3C4, PTPN2, USP9X, FOXJ3, VDAC1, COMMD2, DHX35, TRMT6, STEEP1, IVNS1ABP, HCCS, ELOVL4, CDC16, CMSS1, GTF2I, SRSF9, DDI2, YME1L1, ADNP, NOL10, ERI2, DEK, PIK3R4,
RPL10A, SNAP47, SOD1, UBE2J1, ARPC5, NUP155, WDR48, YTHDF1, LTV1, TOMM6, TOMM70, NUP205, JTB, HBS1L, METAP1, STAC, MSH6, CCNY, GNL2, NCBP2, S100A10, OCIAD2, KDSR, IMPA2, TXN2,
GINS2, TWSG1, PARP2, CCT5, METAP1D, ADSS2, SEC11C, FAM53C, NDUFAF4, COXFA4, DYNC1I2, COPS3, RAD23B, MAPRE1, GNPAT, NAGA, MTREX, CBFB, CTNNB1, AHCTF1, ACTR3, ATP5F1E, OGFOD1, ITFG1, CCT3,
ELP2, TMSB15B, DLAT, CSTF2, COX15, SMARCC1, SRMS, RBM27, DYNLL2, SSBP1, UBXN7, NAA30, UTP6, LDHA, ARF4, UTP25, MCM6, SRFBP1, RHOT1, DARS2, CDK8, EIF2AK1, DHX15, CERS2, EAPP,
BCLAF1, SAR1A, UTP18, EXOSC8, PCMTD2, CD1E, MSL1, CSDE1, CAPRIN1, ATP5MC1, SEC23IP, TSLIG3B, RIBC2, DPY19L3, AURKA, MRPL9, TXNL4A, CDCA7, MTDH, CHUK, PRPS1L1, WASF1, TUBGCP4, ADIPOR1, EXOC2,
CSTF1, IER3IP1, SMG7, HNRNPA2B1, TARDBP, ZMYND8, CCDC117, NCAPH, TIMM21, RPS29, EAF1, SLAIN1, CKS1B, BECN1, YTHDC1, MAT2A, SND1, IMPDH2, TYMS, RAB10, THOC1, CWC15, CBLL1, BCAS2, RPL27,
NDUFS2, SF3B6, PPP2R5C, SLC39A9, CSTF2T, YWHAB, GOPC, GRPEL2, DLGAP5, ITM2A, PTPN12, FRG1, DPP8, EARS2, DDX1, GAR1, UBR7, LRRC59, ACBD3, H2AZ2, ASF1A, LMAN1, NUSAP1, GAS2, SUMO2,
FUS, TBX20, TFRC, HSPA14, EFTUD2, WDR12, CFAP298, API5, PABPC4, CAP1, CDC26, AGPS, STIP1, TM9SF2, MLC1, GALNT15, NUP153, NOL7, UBE2F, THAP12, MRPS15, DYNC1LI1, ALDH5A1, DNTTIP1, UBE2C,
GAPVD1, ACTR2
